Lipoic acid_CHP-212
Homo sapiens, Harmonizome dataset Tahoe Therapeutics Tahoe 100M Perturbation Atlas

Lipoic acid perturbation in CHP-212 cell line (Tahoe Therapeutics)

Set type: drug perturbation
Association: gene-drug perturbation associations by differential expression of gene following drug perturbation
Measurement: gene expression by RNA-seq

Increased expression (100):
VCL, LSAMP, ZSWIM6, TLE4, NALF1, NRG1, EXT1, NPAS2, PRKCA, LINGO2, GBE1, SLIT2, AGAP1, RAD51B, TPM1, STAT3, SMYD3, MAPK10, GOLGB1, PTPN13, TAS2R14, USP34, EXOC4, PDLIM5, ADGRB3,
PTPRD, MYO1E, VMP1, LPIN1, FERMT2, GPATCH2L, MYO9A, LRBA, PDE10A, CD55, GPATCH8, BRAF, HIVEP2, KDM4C, TBC1D22A, FNDC3A, GREM2, RIGI, DNM3, ZNF638, IMMP2L, TMTC2, HMGA2, CTNND1, SETBP1,
SLC7A11, FAM107B, DACH2, STXBP4, RABGAP1L, NFE2L1, BABAM2, LPP, UBR5, ASAP1, SDK1, STK38L, RUNX1T1, THSD4, PALLD, KLF7, KCNT2, MRTFA, FN1, HNRNPC, ASPH, FMN1, PDE8A, MAGI2, IARS1,
CENPF, KDM5B, TIMP3, MBNL1, FRMD4A, MACF1, SNX14, ADARB1, TPR, DYNC2H1, ZNF644, GYS1, BCAS3, TTC3, SAMD5, TBL1X, UBAP2L, TCF7L2, LIMA1, RFX3, KLHL13, DST, ASPM, MCL1, EFNA5

Decreased expression (100):
- GAPDH (glyceraldehyde-3-phosphate dehydrogenase)
- IGF2 (insulin like growth factor 2)
- PTMA (prothymosin alpha)
- VIM (vimentin)
- RPL19 (ribosomal protein L19)
- AKAP12 (A-kinase anchoring protein 12)
- RPS6 (ribosomal protein S6)
- RPLP1 (ribosomal protein lateral stalk subunit P1)
- RPL23 (ribosomal protein L23)
- RPL34 (ribosomal protein L34)
- MAP1B (microtubule associated protein 1B)
- HSP90AB1 (heat shock protein 90 alpha family class B member 1)
- COL1A1 (collagen type I alpha 1 chain)
- RPS24 (ribosomal protein S24)
- NAMPT (nicotinamide phosphoribosyltransferase)
- DDX1 (DEAD-box helicase 1)
- PABPC1 (poly(A) binding protein cytoplasmic 1)
- COL3A1 (collagen type III alpha 1 chain)
- EIF1 (eukaryotic translation initiation factor 1)
- B2M (beta-2-microglobulin)
- RPL35A (ribosomal protein L35a)
- BMPR2 (bone morphogenetic protein receptor type 2)
- CSDE1 (cold shock domain containing E1)
- RPL31 (ribosomal protein L31)
- RPL27 (ribosomal protein L27)
- GPBP1 (GC-rich promoter binding protein 1)
- AKT3 (AKT serine/threonine kinase 3)
- FAM13A (family with sequence similarity 13 member A)
- NUCKS1 (nuclear casein kinase and cyclin dependent kinase substrate 1)
- MAP3K1 (mitogen-activated protein kinase kinase kinase 1)
- PLAT (plasminogen activator, tissue type)
- GULP1 (GULP PTB domain containing engulfment adaptor 1)
- FNBP1 (formin binding protein 1)
- SMURF2 (SMAD specific E3 ubiquitin protein ligase 2)
- RPLP0 (ribosomal protein lateral stalk subunit P0)
- TPT1 (tumor protein, translationally-controlled 1)
- HIF1A (hypoxia inducible factor 1 subunit alpha)
- RPL38 (ribosomal protein L38)
- HELZ (helicase with zinc finger)
- GNAS (GNAS complex locus)
- RPL36 (ribosomal protein L36)
- IFI16 (interferon gamma inducible protein 16)
- HAND2 (heart and neural crest derivatives expressed 2)
- PKM (pyruvate kinase M1/2)
- NPEPPS (aminopeptidase puromycin sensitive)
- RPL32 (ribosomal protein L32)
- RACK1 (receptor for activated C kinase 1)
- FTL (ferritin light chain)
- S100A9 (S100 calcium binding protein A9)
- RPS19 (ribosomal protein S19)
- RPL8 (ribosomal protein L8)
- SCD (stearoyl-CoA desaturase)
- H3-3B (H3.3 histone B)
- RNF145 (ring finger protein 145)
- RPS3 (ribosomal protein S3)
- COL4A2 (collagen type IV alpha 2 chain)
- DCAF7 (DDB1 and CUL4 associated factor 7)
- RPL37 (ribosomal protein L37)
- QKI (QKI, KH domain containing RNA binding)
- HSPA5 (heat shock protein family A (Hsp70) member 5)
- RPS12 (ribosomal protein S12)
- C1orf21 (chromosome 1 open reading frame 21)
- LOC112694756 (uncharaterized LOC112694756)
- TUBB (tubulin beta class I)
- WDR45B (WD repeat domain 45B)
- EIF4A1 (eukaryotic translation initiation factor 4A1)
- RPL7A (ribosomal protein L7a)
- RPS11 (ribosomal protein S11)
- RPS14 (ribosomal protein S14)
- RPS5 (ribosomal protein S5)
- RPL12 (ribosomal protein L12)
- P4HB (prolyl 4-hydroxylase subunit beta)
- RNF213 (ring finger protein 213)
- RPL37A (ribosomal protein L37a)
- LCORL (ligand dependent nuclear receptor corepressor like)
- RAD21 (RAD21 cohesin complex component)
- RBPJ (recombination signal binding protein for immunoglobulin kappa J region)
- IRF2BP2 (interferon regulatory factor 2 binding protein 2)
- MEIS2 (Meis homeobox 2)
- RPS27 (ribosomal protein S27)
- SLC25A36 (solute carrier family 25 member 36)
- FKBP10 (FKBP prolyl isomerase 10)
- RPS8 (ribosomal protein S8)
- NUP58 (nucleoporin 58)
- ITPRID2 (ITPR interacting domain containing 2)
- NUFIP2 (nuclear FMR1 interacting protein 2)
- IGFBP3 (insulin like growth factor binding protein 3)
- RPL36A (ribosomal protein L36a)
- ADGRG6 (adhesion G protein-coupled receptor G6)
- SLC25A37 (solute carrier family 25 member 37)
- AHNAK (AHNAK nucleoprotein)
- SPAG9 (sperm associated antigen 9)
- RPLP2 (ribosomal protein lateral stalk subunit P2)
- PTK2 (protein tyrosine kinase 2)
- TOP2A (DNA topoisomerase II alpha)
- PGK1 (phosphoglycerate kinase 1)
- AOPEP (aminopeptidase O (putative))
- NOP58 (NOP58 ribonucleoprotein)
- SOS1 (SOS Ras/Rac guanine nucleotide exchange factor 1)
- XPR1 (xenotropic and polytropic retrovirus receptor 1)
